# Ropivacaine (hydrochloride monohydrate)_LOX-IMVI

Organism: Homo sapiens
Source: Harmonizome dataset Tahoe Therapeutics Tahoe 100M Perturbation Atlas
Set type: drug perturbation
Association: gene-drug perturbation associations by differential expression of gene following drug perturbation
Measurement: gene expression by RNA-seq

Ropivacaine (hydrochloride monohydrate) perturbation in LOX-IMVI cell line (Tahoe Therapeutics)

Increased expression (100):
EEF2, AHNAK, EFNA5, RPS27A, JUN, VIM, HSP90AB1, ABL2, INTS6, MCL1, UBC, SAMD4A, LDHA, ENO1, GAPDH, HSP90B1, FLNA, HIVEP2, APLP2, ASPH, PBX3, NPM1, TEAD1, DTNA, PRKCE,
SFPQ, KDM4C, NALF1, UAP1, NAV1, ZSWIM6, LOC112694756, MGAT5, HNRNPA2B1, SERPINE1, TMSB10, PCBP2, NAP1L1, FMNL2, CTNNA1, SLC38A2, ZNF638, HSPA5, PPP1R15A, RPL23, P4HB, SAMD3, EGFR, AEBP2, FLNB,
TRIO, ASAP1, RUNX1, NEDD4L, SPDYA, EEF1G, DNAJA1, TLN1, MARCHF4, GLS2, POTEF, CRIM1, SIPA1L3, SLC9A1, HDAC9, HMGA2, PPP1R10, DNAJC5, EFNB2, USP34, CORO1C, PKM, CXCL8, ADAM32, RPS3,
PRELID2, EIF4A1, C6orf62, ZCCHC7, BNIP3L, HDLBP, HSPA8, NABP1, HERC4, RAD51B, NCOR2, TEX14, SPTAN1, KDM4B, ENO2, EIF4A2, RBMS3, DOCK5, CALR, SDCCAG8, PTPRG, RCC1, EMP1, APP, PTPN14

Decreased expression (100):
- RPS6 (ribosomal protein S6)
- ALCAM (activated leukocyte cell adhesion molecule)
- GPC6 (glypican 6)
- MMP12 (matrix metallopeptidase 12)
- PLEKHA5 (pleckstrin homology domain containing A5)
- RPS2 (ribosomal protein S2)
- YBX3 (Y-box binding protein 3)
- LSAMP (limbic system associated membrane protein)
- FTL (ferritin light chain)
- RPL35A (ribosomal protein L35a)
- KPNB1 (karyopherin subunit beta 1)
- TXNRD1 (thioredoxin reductase 1)
- UGCG (UDP-glucose ceramide glucosyltransferase)
- MT2A (metallothionein 2A)
- VCL (vinculin)
- CDK17 (cyclin dependent kinase 17)
- ENKUR (enkurin, TRPC channel interacting protein)
- PNISR (PNN interacting serine and arginine rich protein)
- CALD1 (caldesmon 1)
- TNNC1 (troponin C1, slow skeletal and cardiac type)
- MAP4 (microtubule associated protein 4)
- SRGAP1 (SLIT-ROBO Rho GTPase activating protein 1)
- NAMPT (nicotinamide phosphoribosyltransferase)
- KLF7 (KLF transcription factor 7)
- HAS2 (hyaluronan synthase 2)
- BMPR2 (bone morphogenetic protein receptor type 2)
- ELL2 (elongation factor for RNA polymerase II 2)
- PTBP3 (polypyrimidine tract binding protein 3)
- RBM39 (RNA binding motif protein 39)
- ANTXR2 (ANTXR cell adhesion molecule 2)
- RPS19 (ribosomal protein S19)
- YWHAZ (tyrosine 3-monooxygenase/tryptophan 5-monooxygenase activation protein zeta)
- CAVIN1 (caveolae associated protein 1)
- JMJD1C (jumonji domain containing 1C)
- CSTB (cystatin B)
- WDR43 (WD repeat domain 43)
- ARHGAP18 (Rho GTPase activating protein 18)
- RPLP1 (ribosomal protein lateral stalk subunit P1)
- RPS12 (ribosomal protein S12)
- RBMS1 (RNA binding motif single stranded interacting protein 1)
- KIF5B (kinesin family member 5B)
- RPL36 (ribosomal protein L36)
- CTSB (cathepsin B)
- MAML2 (mastermind like transcriptional coactivator 2)
- TPT1 (tumor protein, translationally-controlled 1)
- ANKRD28 (ankyrin repeat domain 28)
- KYNU (kynureninase)
- SCAF11 (SR-related CTD associated factor 11)
- RPL38 (ribosomal protein L38)
- STAT1 (signal transducer and activator of transcription 1)
- CCDC88A (coiled-coil and HOOK domain protein 88A)
- TPM4 (tropomyosin 4)
- RPS21 (ribosomal protein S21)
- SENP6 (SUMO specific peptidase 6)
- CDK6 (cyclin dependent kinase 6)
- CNOT2 (CCR4-NOT transcription complex subunit 2)
- NUP58 (nucleoporin 58)
- HNRNPD (heterogeneous nuclear ribonucleoprotein D)
- SEPTIN7 (septin 7)
- RPL32 (ribosomal protein L32)
- IFI16 (interferon gamma inducible protein 16)
- RAD21 (RAD21 cohesin complex component)
- KLF6 (KLF transcription factor 6)
- PRRC2C (proline rich coiled-coil 2C)
- EPB41L2 (erythrocyte membrane protein band 4.1 like 2)
- RSRC2 (arginine and serine rich coiled-coil 2)
- ARPC2 (actin related protein 2/3 complex subunit 2)
- VEZT (vezatin, adherens junctions transmembrane protein)
- BMAL2 (basic helix-loop-helix ARNT like 2)
- NRP2 (neuropilin 2)
- MATR3 (matrin 3)
- MAP3K2 (mitogen-activated protein kinase kinase kinase 2)
- PKIA (cAMP-dependent protein kinase inhibitor alpha)
- PTPN12 (protein tyrosine phosphatase non-receptor type 12)
- RPL19 (ribosomal protein L19)
- ADAM19 (ADAM metallopeptidase domain 19)
- ERO1A (endoplasmic reticulum oxidoreductase 1 alpha)
- WWC1 (WW and C2 domain containing 1)
- WWC2 (WW and C2 domain containing 2)
- RPL8 (ribosomal protein L8)
- RLF (RLF zinc finger)
- PPP2R2A (protein phosphatase 2 regulatory subunit Balpha)
- SREK1 (splicing regulatory glutamic acid and lysine rich protein 1)
- NTM (neurotrimin)
- SMURF2 (SMAD specific E3 ubiquitin protein ligase 2)
- RPLP2 (ribosomal protein lateral stalk subunit P2)
- H1-0 (H1.0 linker histone)
- NPC1 (NPC intracellular cholesterol transporter 1)
- USP15 (ubiquitin specific peptidase 15)
- OSMR (oncostatin M receptor)
- PPP2R5E (protein phosphatase 2 regulatory subunit B'epsilon)
- BRWD3 (bromodomain and WD repeat domain containing 3)
- KHDRBS1 (KH RNA binding domain containing, signal transduction associated 1)
- MAP3K20 (mitogen-activated protein kinase kinase kinase 20)
- MAP1B (microtubule associated protein 1B)
- PHACTR1 (phosphatase and actin regulator 1)
- GOLGA4 (golgin A4)
- NUCKS1 (nuclear casein kinase and cyclin dependent kinase substrate 1)
- HP1BP3 (heterochromatin protein 1 binding protein 3)
- C2CD2 (C2 calcium dependent domain containing 2)
